# Smchd1 Deleted Differentiating Es GSE111724 1

Organism: Mus musculus
Source: Enrichr library RNAseq Automatic GEO Signatures Mouse
Set type: genes differentially expressed between conditions of a GEO RNA-seq study

Up-regulated or higher (250):
1110059E24Rik, 1700123O20Rik, Akr1e1, Aldh1a7, Arl6ip4, Armcx2, Asf1a, Atp5f1e, Atp5mf, Atp5mg, Atp5mj, Atp5mk, Aurkaip1, B3gnt5, Bbs12, BC028528, Bcl11b, Bet1, Bloc1s1, Btf3l4, C1d, Cdc26, Cdkn3, Cetn3, Cfap36,
Chchd1, Chchd2, Clcn1, Cnpy2, Commd1, Commd2, Cops9, Cox16, Cox4i2, Cox6c, Cox7a2, Cox7b, Coxfa4, Crls1, Cxcl12, Dgcr6, Dnajc19, Dpm3, Dusp19, Dynlt1a, Dynlt2b, Elob, Eloc, Emilin3, Eny2,
Fam162a, Fh1, Fkbp3, Fundc2, Gabra4, Glrx3, Gm10036, Cycs, Gm10177, Gm10288, Gm14418, Gm14494, Gm15500, Gm17641, Gm28041, Gm4374, Gm5884, Gm6505, Gm7666, Gm8181, Gm8186, Gm8488, Gm9493, Gng2, Gtf2h5,
Guca1a, H1f10, H2bc12, H3f3a, Hddc2, Heph, Hfm1, Higd1a, Hint1, Iah1, Id2, Iftap, Itpa, Ivns1abp, Lamtor4, Ldha, Lef1, Lrrcc1, Lsm11, Lsm3, Lsm7, Macroh2a2, Magoh, Map2k6, Mcat,
Mcts2, Mecom, Med21, Med28, Med30, Meox1, Metrn, Mettl28, Micos10, Micos13, Mkrn3, Mrpl12, Mrpl30, Mrpl41, Mrpl50, Mrpl52, Mrps10, Mrps16, Mrps22, Mrps33, Mterf2, Mtln, Mzt2, Naa20, Ndufa2,
Ndufa5, Ndufa6, Ndufa7, Ndufaf5, Ndufb11, Ndufb3, Ndufb4, Ndufb4c, Ndufb8, Ndufc2, Ndufs4, Ndufv2, Neil3, Nme1, Nme2, Nme4, Nsmce1, Id3, Ost4, Parvg, Pbx3, Pcbp4, Pdcd5, Pdcd5-ps, Pebp1,
Pet100, Pfdn1, Pfdn4, Pfdn5, Plpp7, Polr2k, Polr3k, Ppil3, Ppp1r11, Prdx4, Ptbp2, Pycr3, Pyurf, Rbis, Rnaseh2c, Romo1, RP23-354L15.1, Rpl11, Rpl13a, Rpl15, Rpl17, Rpl22, Rpl22-ps1, Rpl22l1, Rpl26,
Rpl30, Rpl30-ps3, Rpl31, Rpl31-ps15, Rpl31-ps8, Rpl34, Rpl36a, Rpl37, Rpl38, Rpl39, Rpl39-ps1, Rpl41, Rplp1, Rps14, Rps15, Rps15a, Rps17, Rps18, Rps24, Rps27, Rps27a, Rps27a-ps3, Rps27l, Rps27rt, Rps3,
Rps7, Rtca, Saal1, Sarnp, Sdhaf1, Sec61b, Sec61g, Sem1, Septin3, Sf3b6, Slirp, Snrnp27, Snrpd2, Snrpe, Snrpg, Srp9, Ss18l2, Ssna1, STRA13, Swi5, Tbca, Tcf3, Tdrkh, Thoc7, Timm8b,
Tma7, Tmed1, Tmem121, Tmem17, Tmem252, Tmsb15b1, Tomm5, Tpgs1, Tpi1, Tpt1, Triqk, Trnau1ap, Tro, Tsen34, Uqcc2, Uqcr11, Uqcrh, Uqcrq, Zc4h2, Zfand1, Zfp41, Zfp560, Zfp606, Zfp708, Zfp867

Down-regulated or lower (250):
A4galt, Abcb1b, Abcc4, Acp7, Aff4, AI661453, Anxa11, Ap1m2, Ap5z1, Apc, Arhgap35, Arhgef1, Arhgef16, Atf2, Atl3, Atp13a3, Atp1b1, Atp6v1c1, Bach1, Bclaf3, Bend4, Bmal1, Brd1, Bscl2, Cacul1,
Cadps2, Capza1-ps1, Cat, Ccdc6, Ccdc88c, Cd164, Cd2ap, Cd300a, Cdc50b, Cdk2ap2, Cds1, Cert1, Cgnl1, Ckb, Clcf1, Cldn7, Cltc, Cmtm4, Cmtm6, Cntn3, Crb1, Crkl, Cry2, Daam1, Dag1,
Dcaf11, Dcp1a, Dedd2, Dgcr8, Dhx32, Diaph2, Dio3, Dnajc13, Dnmbp, Dock9, Dot1l, Dst, Dtx1, Dyrk1b, Efl1, Elf3, Epc2, Erbb3, Erlin1, Esyt2, Ezh1, F11r, Faah, Fam91a1, Fbxo27,
Fgf18, Fhip2a, Flvcr1, Fmr1nb, Foxo1, Frrs1, Gab1, Gadd45a, GM11168, Gm12397, Gm20547, Gm3436, Gm37240, Gm43498, Gm44821, Gm9732, GM9864, Gnptab, Golph3, Gosr1, Gpat3, Gpr4, Gramd2a, Grin2d, Hapstr1,
Hcn1, Hdac6, Helz, Hif1a, Hmox1, Homer2, Hr, Hrk, Hspb1, Htatip2, Igsf9b, Il17rb, Iqgap1, Itga3, Itsn2, Jade3, Kctd9, Kif21a, Klf11, Klf6, Klhl21, Kpna4, Larp4b, Lasp1, Ldlr,
Llgl2, Lnx2, Lpin3, Lrrc1, Lrrc8d, Lsr, Mad2l1bp, Madd, Mal2, Map4k5, Map7, Miga1, Mocos, N4bp1, Naa30, Nagpa, Natd1, Nckap1, Nckap1l, Nipal3, Noct, Npepps, Nup62cl, Opa1, Pamr1,
Pard6b, Pcsk6, Pde8a, Pdlim1, Pfkfb2, Pgd, Pigo, Pik3cb, Pkd1l2, Plk3, Pmaip1, Pnrc1, Podxl, Prkcz, Prrg4, Psd4, Ptprk, Qrich2, Rab3gap1, Rab3ip, Ralgapb, Rbbp7, Rbm33, Rc3h1, Reep6,
Rffl, Rims2, Rnf149, Rnf31, Rnpep, Rpgrip1, Rundc1, Sack1b, Samd4b, Sdr42e1, Sec16a, Serpinb6c, Sesn3, Setd1b, Sez6l2, Sh2d4b, Sh3tc1, Shisal2a, Shroom2, Slc20a1, Slc35g1, Slc38a6, Slc43a2, Slc44a3, Slc5a5,
Slco1a6, Slco4a1, Smchd1, Sox21, Spint2, Sptan1, Srgap3, St14, Stag1, Stk38, Strn, Stx3, Suco, Sumf1, Synj1, Syt14, Tada2b, Tarbp1, Tax1bp1, Tbc1d10b, Tdrd5, Tmc3, Tmem170, Tnrc6a, Tom1,
Trim25, Trim41, Trp53inp1, Tulp2, Uaca, Ube2q2, Ube4a, Ubr4, Usp19, Usp32, Usp9x, Utp14b, Vps4b, Vrk3, Wasl, Wbp2, Wee1, Xk, Zbtb44, Zdhhc21, Zfand2a, Zfat, Zfp36l2, Zfyve26, Znfx1

Study: GSE111724
